Gene list: BRD-K20755323_-666_MDST8_6.0_h_40.0_um
Species: Homo sapiens
Database: Harmonizome dataset LINCS L1000 CMAP Signatures of Differentially Expressed Genes for Small Molecules
Set type: small molecule perturbation
Association: gene-small molecule associations by differential expression of gene following small molecule perturbation
Measurement: gene expression by L1000 assay

Increased expression (68):
1060P11.3 ABCA8 ADAM10 ALCAM APBB2 ASRGL1 ATF4 AZGP1 CA2 CASP2 CDC42 CHEK2 CSRP1 CTSZ DDIT3 DDIT4 ECHDC2 EIF2S3 EIF5A ELF3 ENPP4 GSE1 GUSBP3 H2BC8 HERPUD1
HMOX1 HSPA5 IFI6 IFITM2 IGFBP6 JADE3 KLF5 KLHL24 KRT18 LXN MAGEB2 MLLT11 MSX1 MUC16 NPEPL1 NR4A2 PDP1 PIP PLAT PPFIBP1 PPP1R15A PRAME PSENEN RARRES1 SCARB2
SEL1L3 SLC16A3 SLC26A2 SNCA SRSF6 SSR3 STC2 STK10 STT3A TFPI2 TPD52 TRAM1 UBE2M UGDH USP3 VCAN XBP1 ZNF331

Decreased expression (78):
LYZ, CXCL14, BMP2, SNX7, S100A9, PEG10, TFF1, AKR1C3, SNAI2, VSNL1, GZMK, CXADR, IKZF1, TFF3, RBMS1, DSG1, CLTB, ENPP2, FERMT1, PDZK1IP1, MXRA5, OGFRL1, HOPX, TFAP2B, KRT5,
CEP15, DEFA4, KDM5D, TNC, RBPMS, TYRP1, SERPINA1, SQLE, IDI1, GBP1, KRT6B, AKR1C2, S100A8, CD24, PKP1, FBLN1, LRRN3, TPSB2, HSPA1A, TIMM22, NSDHL, KRT15, RGS5, DST, MGP,
ASS1, SERPINB5, ROBO1, TPSAB1, EFEMP1, CCL19, DHCR24, CD2, MSMO1, CENPU, GINS2, CSRP2, LMNA, CEACAM6, PCOLCE2, HMGCR, ANOS1, FABP7, INSIG1, MAPKAPK5, MAF, NIBAN1, LDLR, HMGCS1, DDX3Y,
CCN1, CXCL9, CCL2
